Laminin-Guided Highly Efficient Commitment GSE85782 5
Homo sapiens, Enrichr library RNAseq Automatic GEO Signatures Human

Study: GSE85782
Set type: genes differentially expressed between conditions of a GEO RNA-seq study

Up-regulated or higher (250):
PTGR1, TBC1D9, SMTN, RGS3, VEPH1, ATP8B1, ANPEP, EPAS1, MMP2, HYI, PECAM1, CHPF2, CAV1, TRAM2, ITPRIP, DOCK4, PAM, RNF144B, CAST, SNCA, MICAL2, ALDH1A1, CCN1, FOSL2, B2M,
ST3GAL1, ACVRL1, VAMP3, TUBB6, TEK, FZD4, CCPG1, CFLAR, FN1, VWF, FRMD4A, FTH1, DPP7, ITGA5, VASH1, JCAD, TXNDC5, PLOD1, SMAD3, NQO1, EPHA2, LOXL2, TGFBR2, ANXA2, PPM1F,
LTBP2, CDH11, MYO1C, DRAM1, TMBIM1, CAV2, NMT2, COL5A2, ARL6IP5, EDN1, PLXND1, ANXA1, SYNJ2, NOS3, BMP4, HLA-E, ARHGAP29, SQSTM1, ADAMTS18, NRCAM, PARP10, PARP14, SEMA3F, CDH13, MMP14,
PPP1R16B, GBE1, HMOX1, PTX3, SRPX, DLC1, GALNT10, ITGB1, FAM107B, IL13RA1, RHOC, CSRP1, EFEMP1, ARHGAP18, TAP1, GALNT1, FRMD4B, PLXNA2, NRP1, EGFL7, NFIB, CALCRL, STK17A, MBNL1, FADS3,
CAPN2, VIM, DNAJB4, FHL2, SH3BP5, FCGRT, AKR1C3, MCAM, MYOF, KCTD12, NIBAN2, ARSJ, FRMD6, FLRT2, ARHGEF28, BACE2, HLA-B, PRKCH, SYNE1, ECSCR, PLOD2, SMPD1, KLF6, CD59, RHOB,
ITGA3, GNG11, GALNT6, GNG12, FBN1, HERC2P3, CCN2, CYTL1, DKK3, AFAP1, ADAM9, ANKRD1, ARHGAP31, MVP, APLN, HTRA1, CARD8, HERC2P2, DYSF, IFI16, CPT1A, STX12, CRIM1, TXNRD1, FKBP9,
IFI6, SNRK, JAK1, CTSB, MMRN2, TAPBP, ABCA3, CTSZ, TACC1, SETD7, NRP2, SERPINE1, STAT1, YPEL2, MAP7D1, PLOD3, PRSS23, FBLIM1, ANXA3, RCN1, PAPSS2, PVR, LAMA4, EHD4, SGK1,
JUN, PLAT, SCARB2, EXT1, THSD4, COMT, AGPAT3, HEXB, WLS, FLNC, S100A16, ADAMTS1, ICAM2, CD9, HLA-C, LGALS1, TM4SF1, NTN4, CDKN1A, PROCR, TECPR1, GNS, TNFRSF10B, TANC1, TRIM22,
TFPI, ITPRID2, HECW2, AXL, RAB32, DEPP1, LRP10, SHROOM4, CNTNAP1, SULF2, DTX3L, THBS1, WWTR1, BCL6B, PRCP, TINAGL1, IGFBP7, BMP6, ZMAT3, COL8A1, CDH5, AFAP1L1, S100A6, SPARC, HELZ2,
HPCAL1, PHC2, MX1, EMP1, DAB2, MTUS1, ADAM15, PLK2, ISG15, GRN, OPTN, LMNA, TIE1, SEC14L1, CAVIN1, CCDC50, TNFAIP1, PRNP, ECE1, TGM2, STOM, COL5A1, MAST4, IL6ST, ZBTB38

Down-regulated or lower (250):
LONRF1, MYCN, ADGRL1, KRT8, SLC16A2, EIF4B, PAK1, PKDCC, ARHGEF40, TMEM97, SLC2A1, H1-3, MED14, JARID2, HS6ST1, PPM1B, LSR, USP9X, TTK, MSH2, SEPHS1, FBLN1, MMP24, GLDC, B3GNT7,
H4C16, TYRO3, WEE1, BUB1, ARID3B, GCNT2, ARHGEF10L, AASS, SFRP1, SNRPN, ERBB2, INPP5F, L1TD1, PIM2, RP11-10O17.1, SPINT1, BLM, PLEKHA5, H2BC14, MEST, H4C6, ZNF721, WDHD1, MAPK6, MTA3,
TMEM132B, ZNF532, ZNF850, FANCD2, LAPTM4B, H2BC18, SDC2, POU5F1, PTPRS, ZNF589, RABGAP1L, ZNF134, CLDN12, SET, DPPA4, IL17RD, PHGDH, TENT5B, SLC2A3, ZNF253, APOE, PLCXD1, CTSV, H3C2, H4C9,
TRIM2, MSANTD3-TMEFF1, SCML2, H2AC7, ORC1, H3C6, SPINT2, MCM3, MCM2, ZNF90, MID1IP1, SYT1, SERINC5, DTL, LIN28A, IMPA2, TDRP, GPM6B, FZD7, PODXL, CSRP2, CKB, HMGB3, KLHL23, AP1S2,
SMO, ZNF724, SLC16A1, CBX2, CRIPTO, DYRK2, CDC14B, ZNF649, CDC25A, LIG3, FOXM1, SALL4, ARHGAP42, PJA1, CARHSP1, ZNF551, PRDM14, RND2, USP44, TOP2A, H2BC17, KDM6A, UGP2, MCM4, PPAT,
PSIP1, ZIK1, UBE2C, CHEK1, DDR1, CA11, H3C7, FLVCR1, DLG3, CD24, PBX1, NASP, H4C4, CDCA2, SALL2, HEPH, FAT1, STRBP, NLRP2, AC007325.2, ZNF678, MRS2, TERF1, ASS1, USP28,
UNG, LBH, VAT1L, DNMT3B, H2AC17, TXLNG, ZNF398, SPAG5, ENO2, ZNF397, H2BC13, CECR2, LIN28B, MAD2L2, NR6A1, DUSP16, H3C13, SIRT1, CBS, KIF1A, AZIN1, USP11, RARG, DNA2, ZNF525,
BUB1B, ZNF121, ZNF93, LGR4, MSH6, FZD5, BMPR1A, BEND3, GRK3, OBSL1, CDCA7, CTPS2, PAIP2B, KDM2B, TUBB2B, H2BC9, H2BC7, H2BC10, PDE7A, CRMP1, VSIG10, EARS2, CHAF1A, DCLK1, RCC2,
EPHA1, TRIM24, ZIC3, PTPN13, HELLS, ACVR2B, ITM2C, MBTD1, FRAT2, PARD6B, RBMX, HOMER1, PARP1, CACHD1, H4C3, PPM1H, PIM1, KRAS, H2BC8, GFPT2, PTBP2, H2BC5, CCNB1IP1, CDC7, H2BC6,
CXADR, PHC1, PTK7, AXIN2, AKIRIN1, UST, QPRT, ANOS1, SPECC1, POLA1, DOCK11, AMD1, SINHCAF, IGF2BP1, HMGA2, UNC119B, CENPV, GPR176, MTF2, STK26, H3C1, KIF26A, ADD2, QSER1, LITAF
